# Genes Down-Regulated In The Liver Of zQ175 KI Mice Vs WT GSE123657

Organism: Homo sapiens
Source: Enrichr library HDSigDB Human 2021
Set type: gene signatures collected for Huntington's disease research
Resource: https://www.hdinhd.org/

Genes (16):
STMP1 HTT HSPB1 PIM3 CIPC SLC16A6 CHSY3 SLC22A5 SERINC2 ITGA7 SLC7A5 CSRNP1 LZTFL1 OGFR SERTAD3 FOS

Study: GSE123657
